Gene list: RP11-379H18.1-ASO_G0271122_05-DEGs
Species: Homo sapiens
Database: Enrichr library FANTOM6 lncRNA KD DEGs
Set type: genes differentially expressed after knockdown, knockout, mutation or overexpression of the named gene
Resource: https://fantom.gsc.riken.jp/6/

Down-regulated or lower (6):
CDHR3, HERPUD2-AS1, NIPSNAP1, PCMTD1, PPP1R37, RABGEF1
